LJP005 MDAMB231 24H-geldanamycin-1.11
Homo sapiens, Enrichr library LINCS L1000 Chem Pert

Set type: genes differentially expressed after treatment with a drug or compound
Resource: https://clue.io/

Up-regulated or higher (27):
STK26, RGS5, GLUL, AUTS2, HMG20B, AURKA, SLC1A1, SC5D, ASS1, NISCH, ARID5B, HMGCS1, ASMTL, CXCL5, DNAJB1, LAMP3, ZNF91, FDFT1, MYRF, SERP1, NXN, SLC2A10, COL5A2, HSPB8, P4HA2,
MAGED1, SQLE

Down-regulated or lower (46):
- IER3 (immediate early response 3)
- MCM4 (minichromosome maintenance complex component 4)
- LGALS3 (galectin 3)
- PLIN2 (perilipin 2)
- RASA1 (RAS p21 protein activator 1)
- MT1E (metallothionein 1E)
- MT1HL1 (metallothionein 1H like 1)
- MCM2 (minichromosome maintenance complex component 2)
- MCM6 (minichromosome maintenance complex component 6)
- MT1H (metallothionein 1H)
- TYMS (thymidylate synthetase)
- SERPINE2 (serpin family E member 2)
- TGFBI (transforming growth factor beta induced)
- PLAT (plasminogen activator, tissue type)
- PRIM1 (DNA primase subunit 1)
- EREG (epiregulin)
- DUSP4 (dual specificity phosphatase 4)
- ADM (adrenomedullin)
- G0S2 (G0/G1 switch 2)
- AMIGO2 (adhesion molecule with Ig like domain 2)
- JAG1 (jagged canonical Notch ligand 1)
- CPA3 (carboxypeptidase A3)
- PRSS3 (serine protease 3)
- TMEM158 (transmembrane protein 158)
- TOP1 (DNA topoisomerase I)
- FZD7 (frizzled class receptor 7)
- MT1G (metallothionein 1G)
- CD44 (CD44 molecule (IN blood group))
- MCM3 (minichromosome maintenance complex component 3)
- F2RL1 (F2R like trypsin receptor 1)
- VCAN (versican)
- CD58 (CD58 molecule)
- MT1F (metallothionein 1F)
- MICAL2 (microtubule associated monooxygenase, calponin and LIM domain containing 2)
- TSPAN5 (tetraspanin 5)
- PHLDA1 (pleckstrin homology like domain family A member 1)
- TFDP1 (transcription factor Dp-1)
- HMGA2 (high mobility group AT-hook 2)
- MT2A (metallothionein 2A)
- AHR (aryl hydrocarbon receptor)
- MARCKS (myristoylated alanine rich protein kinase C substrate)
- DUSP6 (dual specificity phosphatase 6)
- EPS8 (EGFR pathway substrate 8, signaling adaptor)
- MT1X (metallothionein 1X)
- FABP5 (fatty acid binding protein 5)
- VEGFC (vascular endothelial growth factor C)
